# LJP006 LNCAP 24H-canertinib-10

Organism: Homo sapiens
Source: Enrichr library LINCS L1000 Chem Pert
Set type: genes differentially expressed after treatment with a drug or compound
Resource: https://clue.io/

Up-regulated or higher (157):
ABCC5, ABHD4, ADAMTS5, ADGRG2, ADIPOR2, ADM, AKR1C1, AKR1C2, AKR1C3, ALAS2, ALDOC, AMDHD2, AMIGO2, ANO10, ATF4, BAMBI, BCL2L13, BEX3, BHLHE41, BNIP3L, CA2, CBLB, CBR3, CD163, CDKN1A,
CEBPB, CEMIP2, COXFA4L2, CSF1R, CST3, CTSA, CTSD, DCLK1, DDIT3, DDR1, DEFB1, DHCR7, EEIG1, ENO2, ENPEP, EPHX1, FABP3, FADS1, FDFT1, FGF13, FNDC3B, FOXO3, FOXO4, FTH1, FZD7,
GAB2, GABARAPL1, GNPDA1, GNS, GOLGA8A, GPNMB, GPR137B, GRN, GSTA1, GUSBP3, H1-0, H1-2, H2AC6, H2BC21, H4C8, HBB, HEXA, HMGCS1, HMOX1, HSD17B14, HSPB8, HTATIP2, ID2, IDI1, IGFBP3,
INSIG1, ITGA5, KAT6B, KDM3A, KLHL21, KLHL24, KLK5, LAMP2, LDLR, LEPROT, LGALS8, LOC100272216, MAN1A1, MCL1, ME1, MFAP5, MICALL1, MIR22HG, MMP1, MOSPD1, MSMO1, MSRB1, MXI1, MYO10, NEAT1,
NEU1, NOS3, NPC2, NQO1, NRCAM, NUPR1, OLFML3, P4HA2, PAWR, PBXIP1, PDZK1IP1, PECAM1, PLAAT3, PLCB1, PLEKHB1, PLXND1, POLD4, PSAP, QPRT, RAB13, RAB29, RASGRP3, RBPJ, RIT1, RNASE1,
RRAGC, RRAGD, S100P, SAT1, SC5D, SCD, SCNN1A, SELENOP, SH3BGRL, SLC24A3, SLC6A8, SLC7A11, SLC7A8, SQSTM1, STAB1, STX3, SYNJ2, TENT5A, TFE3, TFPI, TGIF1, TIMP1, TPP1, TXNRD1, UCP2,
VEGFA, WDTC1, YIPF6, YPEL5, ZNF292, ZNF91, ZSCAN31

Down-regulated or lower (174):
ACOT7, AKAP12, ANK3, ASF1B, ATAD2, ATP1B1, BCHE, BDH1, BIRC5, BOP1, BRCA1, BUB1, BZW2, C1orf116, C7, CALD1, CCL19, CCNA2, CCNB2, CCND1, CCND3, CCNE2, CD24, CDC25A, CDC45,
CDC6, CDCA4, CDH11, CDK1, CENPF, CENPN, CENPU, CEP55, CHEK1, CHEK2, COL13A1, COL3A1, CST6, CTPS1, CXCL13, CXCL14, DBF4, DCK, DCN, DCXR, DDX21, DDX3Y, DHFR, DKK1, DLGAP5,
DPYD, DSCC1, DTL, DUT, EFEMP1, ETV1, EXO1, F12, F2R, FABP5, FANCI, FAR2, FEN1, FHL1, GAL, GART, GINS1, GINS2, HMMR, HOMER2, IGFBP7, IPO4, KCTD12, KIF11, KIF15,
KIF18B, KIF20A, KRT7, LAMB1, LDHB, LIG1, LMNB1, LPL, LUM, MAD2L1, MBP, MCM10, MCM2, MCM3, MCM4, MCM5, MCM7, MELK, MIS18A, MSH2, MTHFD1, MYB, MYBL2, MYC, MYCBP,
MYCBP2, NCAPD3, NCAPG, NDC1, NEIL3, NEK2, NFIB, NME1, NOLC1, NOP16, NR2F2, NUSAP1, OLFM1, PA2G4, PAICS, PAK1IP1, PBK, PCLAF, PCNA, PDSS1, PLAT, PLK1, PLK4, PNP, POLE2,
PPA1, PRC1, PRKCD, PRNP, PTCH1, PTGDS, PTGER4, RAD51, RAD51AP1, RELN, RFC2, RFC3, RGS4, RRM2, RTN1, RUVBL1, SHCBP1, SIGMAR1, SIK1, SKP2, SLC25A32, SMC4, SOX4, SPC25, SPDEF,
SPDL1, SRM, SRSF7, STMN1, STMN2, STRA13, TFAM, TFPI2, TK1, TMPO, TMSB15A, TOB1, TOP2A, TPX2, TRIP13, TSEN2, TSPO, TUBB3, TUBG1, TYMS, UBE2C, YKT6, ZWILCH, ZWINT
